Set: GSK3B
Species: Homo sapiens
Database: Harmonizome dataset CM4AI KOLF21J CRISPRi Gene Perturbation Atlas
Description: glycogen synthase kinase 3 beta. The protein encoded by this gene is a serine-threonine kinase, belonging to the glycogen synthase kinase subfamily. It is involved in energy metabolism, neuronal cell development, and body pattern formation. Polymorphisms in this gene have been implicated in modifying risk of Parkinson disease, and studies in mice show that overexpression of this gene may be relevant to the pathogenesis of Alzheimer disease. Alternatively spliced transcript variants encoding different isoforms have been found for this gene.[provided by RefSeq, Sep 2009] (NCBI Entrez Gene Database, 2932)
Set type: gene perturbation
Association: gene-gene perturbation associations by differential expression of gene A following perturbation of gene B
Measurement: gene expression by RNA-seq

Increased expression (229):
ACKR2, FRMPD1, ASCL5, NOL3, LMO1, NME5, CRHR1, FAM186A, CCK, NPFFR1, CLPSL1, CELF6, CYP2F1, PPEF1, PDCD1LG2, SPMAP1, MYO1G, BMP5, TXLNB, CCDC170, NECTIN4, GNLY, OR52A5, MC4R, ZAP70,
NPPB, USP26, FAM180A, NECAB1, PARP3, SLC6A3, ZNF503, COLEC10, SP6, ATOH7, ZIC4, ANAPC13, MUC1, RAB17, C9orf152, ARHGEF15, ACVRL1, TRIM77, HCRTR2, SMC1B, LRG1, DLL4, BMP8A, DSG3, PNOC,
NCCRP1, GLYAT, PTCD1, SOX14, TUT1, OFD1, KCNE1, ADAMTSL4-AS2, CLDN16, SRGN, ABHD14B, PICALM, DLK2, NPIPB8, GDF7, PABPC1L2B, OOSP1, MCHR2, ARX, IRAG2, H2BK1, MINDY4B, TEX13D, CFAP107, SOFU1,
JAML, DNAAF8, TBXT, CFAP65, OPN5, RGS22, CCR3, GDA, CAPN14, SCRG1, FER1L6, TMPRSS11D, UPK3B, IL4I1, ZACN, SSX4B, HNRNPLL, TUBA3E, NXPE1, PIWIL1, RASAL3, RNF113B, PDE1B, TFEC, TLR7,
CIDEB, THPO, AMBP, OR11H4, IL36R, FNDC1, IL40, C6orf15, CHRNA6, CALML6, POTEF, LRRC74B, ZC3H12D, DUOXA1, GRAP2, SLC28A1, NDUFAF7, SMIM17, LRRC3, C10orf90, GDPD3, FNDC8, BRDT, RAD21L1, PAGE4,
CD52, RPS28, BAHCC1, TMEM64, TMEM130, TIGD3, DGCR6, NOX1, ANKRD61, AQP6, TESPA1, ZNF541, WNT7A, PRMT2, OR52K1, TMPRSS13, TCN1, KAT2B, ALOX12B, TRIML1, GOLGA8K, SPDEF, EBI3, METTL21C, CITED2,
CCDC83, DDX53, ALDH8A1, OR6J1, FAM9B, TMEM132C, GAD2, NMUR1, ITIH2, DBH, BOD1L2, WNT2, B4GALNT2, SYNGR4, DLX3, GPR68, PRND, RP1, CEACAM20, SLC25A31, AOC1, PCDHB6, LRRN4, CLDN23, MYL3,
LCN10, ANGPT1, RBPMS, PTPRG, HYPK, ARL13A, SERPINE1, PNMA8A, LRRIQ3, CCDC17, SVEP1, COL16A1, ATP5PO, RORC, COL10A1, NEDD8, WDR41, FKBP1A, C1orf35, RAB39B, UBIAD1, RPL28, SLC19A2, THAP11, TROAP,
BRINP2, RPL13A, PHACTR1, VMP1, DEPTOR, ZKSCAN2, GRIK2, ZSCAN26, PHAX, CPT2, WNT5A, TMEFF2, ATP2B2, TSPOAP1, ETHE1, SLC60A2, CCDC85A, SLC25A29, NDUFA1, PCED1B, CCDC117, PIK3R3, RYBP, NCOA3, PHF20L1,
SMAD9, PGM2, TBC1D24, CROCC

Decreased expression (96):
CFAP58, KIN, TJP1, GSK3B, CCDC178, CHL1, IL32, PTGER2, MAGED4, GRIN2C, AVPR1A, HARBI1, EXOC2, PCDHGA11, RASGRF1, ALDH1A1, DDAH2, PDE3A, TFPI2, LSM3, SHQ1, MYZAP, PIRT, DOK7, SNCA,
CETN2, WDR62, ENPP4, ENPP6, STKLD1, C7orf25, CARD14, ZBTB45, RIOK3, PPP1R37, SNTN, PCDH20, LRRC32, AAGAB, IDI2, ITGAM, ABTB1, EGR2, SLC37A1, ISL2, ABCG8, DBF4, TFDP2, FAM47E, ZNF331,
SPOCK3, PIGU, BOK, RALGAPA2, MZF1, ADM5, TMEM253, HTR1E, JOSD2, RNF217, LIMA1, LAD1, ZNF721, OPHN1, SSBP4, CREBZF, ZNF709, GPR143, PNPLA8, ARRDC1, TCEAL5, SMARCA4, LINGO1, MATCAP1, ICE2,
PGLS, KHDRBS3, DAB2IP, TBX19, PIP4P1, ALDH1L1, SLC6A11, BACE2, CEBPB, USP18, RUNX1, DIAPH3, LPIN3, PLD1, RAB40A, RGPD6, MYO5C, AMFR, PICK1, TMPRSS2, NTMT2
